Cd36 Optimizes Fatty Uptake GSE116350 1
Mus musculus, Enrichr library RNAseq Automatic GEO Signatures Mouse

Study: GSE116350
Set type: genes differentially expressed between conditions of a GEO RNA-seq study

Up-regulated or higher (249):
Plin4, Sgpl1, Slc35e1, Plin3, Smg1, Scd1, Mtrex, Slc2a1, Ctsl, Top2a, Map2k3, Selenbp2, Filip1, Mt1, Bche, Pecam1, Gm2174, Acer2, Cdk1, Fnip2, Gm15950, Tead1, Cobll1, Armc2, Lonrf3,
Pla2g12a, Ssu2, Fah, Anapc16, Ttll7, Thbd, Spc24, Tns1, Lcn2, Atf6, Aldh3b3, Slc43a2, 4833420G17Rik, Eif4a1, Rreb1, Tom1, Map4k2, Gck, Agfg2, Lrrc2, Ppp1r12c, Atp6v1b2, Tbc1d15, Lpin1, Dyrk1a, Arl4d,
AIM1, Ckap2l, Pacs2, Cdo1, Stat3, Optn, Rgs3, Nr4a3, Ppara, Kcnc1, Knstrn, Lama5, D930048N14Rik, Spc25, Tnik, Atl2, Mid1ip1, Galnt15, Sbk1, Plekhh1, Ugp2, Tmem52, Rps3a3, Ube2g2, Rnf144b,
Flt1, Hivep2, Myocd, Gm7367, Mns1, Prune2, Angptl7, Bcl2l1, Palmd, Spock2, Irs1, Pcx, Hmox1, Prkch, Ninj1, Clic5, Eln, Limd1, Rnf34, Septin6, Zswim6, Ppfia1, Bdh1, Gm14226, Sec16a,
S1pr4, Herpud1, Parp4, Dusp18, Gpcpd1, Tmco4, Rab11b-ps2, Tob1, Crem, Ptgds, Plekhg1, Nherf2, Odf2, Atg13, Cdc37l1, Robo4, Rps12-ps9, Slc44a2, H2ac19, Eps8l1, Sh3tc1, Ell2, Lrch1, Top1, Acy3,
Gm4767, Cpxm2, Rps3a2, Syt12, Ednra, Fgfr3, Unc119b, Lrrc8c, Trim63, Krt80, Ppp1r3c, Ckap2, Sorbs1, Slc39a14, Map3k6, Il6ra, Ankrd9, Amotl1, Sprtn, Cab39, Foxn3, Hspa1l, Ascc2, Got1, Gbp6,
Med22, Timp3, St8sia6, Csnk2a1-ps3, Nlrc3, Ip6k3, Doc2g, Gm9923, Fkbp5, Adamts15, Capn10, Ammecr1, Ptpn11, Mt2, Rab7, Hbegf, Atp2b4, Slc5a1, Uhrf1, Crebbp, Myot, Atf4, Lad1, Lrrc52, Pcp4l1,
Cyren, Gnb3, Fmo2, Rnf111, Hk2, Phka1, Ggta1, N4bp3, Aifm2, Pgam1, Inka2, Gm43302, Cst6, Baiap2, Arfgef2, Atxn7, Gm15583, Art3, Ppp1r16b, Mcf2l, Dock6, Nnt, Slc60a2c, Bltp3b, Dnajb9,
Pik3r1, Stox2, Fgd5, Sun2, Pfkfb2, Cish, Fry, Ankrd23, Sorbs3, Gfod1, Zbtb16, Bmal1, Mlxipl, Chd6, Nherf4, Dll4, Gm9174, Shisa6, Slco3a1, Ptprb, Tpm3-rs7, Srxn1, Ceacam1, Mettl27, Tnfrsf22,
Cnksr1, Tmem144, Agap2, Ahnak2, Hecw2, Fhad1, Adarb1, Cdkn1a, Adgrf5, Foxo1, Phaf1, Nmral1, Pim1, Snta1, Tuba8, Atp6v1h, Notch4, Picalm, Gm3508, Ranbp9, Myh6, Arhgef37, Trp53inp1

Down-regulated or lower (250):
Rcn3, Prr29, Bcl9, Asb18, Crhr2, Acot1, Fcgr4, Riiad1, Gm12481, Gpam, Kcnj3, Fos, Colq, Apold1, Zfp566, Cdk6, Gstt2, CT868723.1, Me1, Rps3a1, AC109138.1, Ablim2, Prkcq, Pfkfb1, Cad,
Paqr9, Ncald, Ctla4, Ptpn18, Clcn1, Sorcs2, F830016B08Rik, Pla2g5, 5830417I10Rik, Myc, Kcnn2, Lsmem1, Slc40a1, Ezr, Klhl31, Slc25a20, Retsat, Mpc1-ps, Itgb6, Slc9a2, Rab11b, Rpa3, Ccl11, Angptl4, Arhgap6,
Plk3, Chrm2, Hsd17b4, Entrep1, Kcnj5, Fbxo21, Armh4, Capg, Clec3b, Rgs7, Gon4l, Tnfrsf19, Lrfn4, Meis1, Manba, Cers6, Igdcc4, Carns1, Hadha, Vwa8, H2-Ab1, Fgf16, Plbd1, Klf4, Emp2,
Abcd3, Edn3, Tmem164, Cdc42ep3, Gm12537, Gypc, Igsf10, Angpt1, Plce1, Igsf9, Dock8, Dsg2, Agpat3, Gmpr, Tesmin, Csrnp3, Smim5, Serpinh1, Abca8a, Dbp, Cat, H2-Eb1, Lrrc3b, Serpinb6b, Txndc12,
Chrna2, Scd4, Ighd, Slc22a3, Exoc3l4, Lpcat3, Smad3, Rftn1, Tspan4, Jun, Cideb, Fkbp10, Scube1, P3h4, Stard10, Garem1, AI593442, Hsd17b11, Scarb2, Ccn2, Fam114a1, Yae1d1, Naxe, Cd52, Tmem98,
Arhgef9, Plod2, Col3a1, Pck1, Ppp1r3d, Mthfr, Cyp4f15, Asb4, Lbh, Cfap20, Tnfaip8, Slc27a1, Slit2, Rpia, Vgll4, Eci1, Ppp1r14c, Nudt7, Mettl9, Pxmp4, Napsa, S100a6, Fbp2, Sybu, Bcl11a,
Lclat1, Acot3, Ttc7, Gm9843, S100a8, Entpd6, Dtd2, Smco1, Slf2, Rabgap1l, Asap3, Fbxo10, Erdr1x, Magi3, Eepd1, Nme3, Hmgcs2, Fam174b, Col15a1, Ifngr2, Pex11a, Kif6, Cdkl1, Ifit1bl1, Decr1,
Gfpt2, Plppr2, Egr2, Etfdh, Pdp1, Epb41l3, Otud1, Lix1l, Slco5a1, Adck2, Pdk4, Lgr6, Elmod3, Cidea, 2510009E07Rik, Entpd5, Postn, Nudt9, Per3, Emilin1, Fign, Efemp2, Zfp385b, Sertad2, Nat8l,
Dsc2, Asb5, Fgf9, Satb1, Acot2, Ryr3, Impa2, Polq, Gm42814, Nfatc2, Zim1, Gpat3, Bmpr1a, Gm18666, Arhgap32, Rnf207, Dpysl3, Ift70b, Mtus1, Enpp1, Tac1, Vkorc1, Ears2, Cdk2ap1rt, Acaa2,
Cd36, Phkg1, Syde2, Klf6, Mrgprh, Dctn6, B3galt2, Arel1, Sox12, Frmd6, Mef2c, Fam217b, Scin, Gask1b, Naprt, Ptpn3, Dcun1d2, Ephx2, Tpm3, Vwa1, Abca8b, Ube2l6, Adra1b, Vcp-rs, Fgr
